GSE102467 3 V 0 PAZOPANIB HUMAN
Homo sapiens, Enrichr library RummaGEO DrugPerturbations 2025

Study: GSE102467
Set type: genes differentially expressed after treatment with a drug or compound
Resource: https://rummageo.com/

Up-regulated or higher (729):
AARS1, ABAT, ACAD11, ACD, ACHE, ACSL1, ACTN1, ADAMTS7, ADAMTS9, ADAMTSL4, ADCY7, ADD2, ADGRB2, ADHFE1, AFDN, AFF3, AHCTF1, AHCYL1, AHI1, AJUBA, AKAP8L, AKNA, ALDH1L2, ALPG, ALPK2,
ALS2, ALS2CL, AMOTL2, ANKRD24, ANKRD6, ANKRD61, ANO8, ANO9, ANPEP, AP3B2, APBB2, APOBEC3G, ARFGAP1, ARFRP1, ARG2, ARHGAP8, ARHGEF12, ARHGEF2, ARHGEF3, ARL4C, ARSA, ART5, ASAP1, ASAP3, ASNS,
ASS1, ATAT1, ATF4, ATF5, ATF7, ATG16L2, ATP1B1, ATP7B, ATP8B3, ATXN2L, AXL, B3GALNT2, B4GALNT3, BAIAP2L1, BARX2, BBC3, BBS2, BCL2L1, BEND7, BICDL1, BIRC3, BLACAT1, BLTP1, BLTP3A, BMP6,
BOD1L1, BRD9, BTBD8, BTG2, BTG3, BTNL9, C12orf75, C1D, C1S, C22orf23, C2CD3, CACNB1, CACNG7, CADM4, CALCOCO1, CARD10, CARS1, CASKIN2, CATSPERG, CBFA2T2, CBFA2T3, CBX6, CC2D2B, CCDC17, CCDC180,
CCDC9, CCDC93, CCN2, CCNB1IP1, CD9, CDH15, CDH24, CDK18, CDK5RAP3, CDPF1, CDV3, CEACAM6, CEBPG, CELF5, CELSR1, CEMIP2, CEP63, CES2, CHAC1, CHCHD6, CHD6, CHD7, CHDH, CHI3L1, CHPF,
CHRD, CHRNA4, CHST11, CIMAP1D, CIRBP, CLDN11, CLPTM1L, CLSTN2, CLSTN3, CMBL, CMIP, CMKLR1, CMTM4, CNOT12, CNTFR, CNTNAP1, COASY, COL11A2, COL16A1, COL27A1, COL4A3, COL4A4, COL5A2, COL6A2, COLEC12,
COLGALT2, COX19, CPEB1, CPNE5, CPT1A, CRACD, CREB3L1, CRIM1, CSF1, CSNK1E, CTC1, CTIF, CTPS1, CX3CL1, CXorf38, CYFIP2, CYP4F12, CYS1, DAPK1, DAPK2, DCAF17, DCAF4, DDIT3, DDIT4, DDR1,
DDR2, DENND3, DENND4B, DENND5A, DGKA, DGKQ, DHDDS, DHX58, DIP2C, DKK3, DLGAP1, DMD, DMGDH, DMKN, DNAJB6, DNPEP, DOCK6, DOK7, DSPP, DZIP1, ECM1, EDA2R, EDN1, EEF1A2, EFHD1,
EGFR, EIF4A2, EIF4EBP1, EIF4G3, ELMO2, EML2, ENC1, ENTPD4, EPB41L2, EPB41L5, EPHA2, EPHB2, EPHB4, EPS8L2, ERAP1, ERRFI1, EVC2, EXT1, FAM193B, FAM219B, FARP1, FAT1, FBLIM1, FGD1, FGF21,
FGFR1, FKBP10, FLAD1, FNDC3B, FNDC5, FOSL1, FOSL2, FOXK1, FSTL1, FTH1, FUCA1, FUCA2, FUT1, FXYD7, FYRD1, FZD7, FZR1, GAB2, GABRB3, GABRE, GAD1, GADD45A, GADD45B, GARS1, GAS6,
GAS7, GDF15, GDI1, GDPD5, GFPT1, GGA3, GLDC, GLIPR2, GOLT1A, GPBP1L1, GPC1, GPC3, GPC4, GPCPD1, GPR155, GPRASP1, GPRC5A, GRB7, GRIN2B, GRIP2, GRIPAP1, GRK3, GRM4, GSDME, GTPBP1,
HBEGF, HEATR6, HEBP1, HERPUD1, HHAT, HIP1, HIP1R, HIPK2, HLA-B, HLA-C, HLCS, HMCN1, HOMER2, HOXC8, HOXD4, HPCAL1, HPS5, HSPA9, HSPG2, IARS1, ICA1, ICAM1, IDUA, IFRD1, IGDCC4,
IGF1R, IGFBP3, IGSF8, IL20RB, IL32, IL34, IMPACT, INHBE, INKA2, INPP4A, INPP5D, INPP5F, IQGAP3, IQSEC1, ISCU, ITGA5, ITGAV, ITPR2, ITPRIPL2, IVNS1ABP, JAK1, JDP2, JMJD1C, KATNB1, KATNIP,
KAZN, KCNB1, KCNC4, KCNH1, KCNK15, KCNQ4, KDM5B, KDM6B, KIAA0232, KIF1A, KIRREL1, KLF13, KLF15, KLHDC7B, KLHL3, KLHL36, KLHL5, KMT2B, KMT5A, KREMEN1, KSR1, LAMA4, LARP4B, LARP6, LGALS3BP,
LHFPL2, LIG4, LIMS2, LLGL2, LMO7, LMTK3, LOC102724428, LOC102724560, LONP1, LONRF1, LPAR2, LPCAT4, LPP, LRCH3, LRP12, LRRN3, MACF1, MAFG, MAFK, MAN2A2, MAP1B, MAPK11, MAPKAPK2, MARF1, MARK4,
MARS1, MAST2, MCF2L, MERTK, MICAL1, MICALL1, MICALL2, MKNK2, MKS1, MMP1, MMP10, MMP14, MMP28, MORC4, MORN4, MRC2, MROH7, MS4A15, MTHFD1L, MTHFD2, MTRFR, MYCL, MYH9, MYL12A, MYO5A,
MYO9A, MYOF, NARS1, NBPF14, NDST2, NEDD4, NF2, NFKB2, NFKBIA, NGF, NGFR, NGRN, NIBAN1, NISCH, NKIRAS1, NMT2, NOL4L, NOP53, NOTCH3, NPC1, NPDC1, NPHP3, NPIPA2, NR4A1, NRBP2,
NRG1, NT5E, NUAK2, NUPR1, NYAP1, OLFM2, OLFML1, OPTN, OR52K1, OSBP, OSBPL6, PABPC1, PABPC1L, PACS1, PAGE4, PALS2, PAPPA, PARP14, PARVA, PCDH1, PCDHB11, PCDHB4, PCED1A, PCK2, PCLO,
PCSK5, PDE4DIP, PDGFB, PDIA2, PDIA5, PDZD4, PEAK1, PELI1, PGBD5, PGPEP1, PHC1, PHF21B, PHGDH, PHLDA1, PHLDB3, PIGL, PIP4K2C, PITPNM1, PKHD1L1, PLA2G4C, PLAU, PLBD2, PLCXD2, PLK2, PLPPR3,
PLXDC1, PML, PNPO, POC1B, POLG2, POLH, POPDC1, POU5F1B, PPM1B, PPM1J, PPME1, PPP1R15A, PPP1R16B, PPP1R18, PPP1R26, PPP1R3B, PPP1R9A, PPP3CA, PPP4R4, PRICKLE2, PRKCA, PRKCG, PRR12, PRR36, PRRC2B,
PSAT1, PSG3, PSG6, PSG8, PSMB9, PTGFRN, PTGR3, PTP4A3, PTPN1, PTPRH, PXDC1, PYCR1, PYGL, R3HDM4, RAB11FIP1, RAB11FIP4, RAB3B, RAB6B, RABL2B, RAP1GAP2, RASAL2, RBM24, RBM6, RCAN1, RELB,
RFLNB, RFNG, RGS5, RHBDF2, RHPN1, RIC1, RILPL1, RIMS3, RIMS4, RIOK1, RMC1, RNASET2, RNF19B, RNF41, RNF44, ROBO3, ROPN1B, RPGR, RPL11, RSRC2, RTTN, RUBCNL, RUSC2, RWDD2B, SAA2,
SARS1, SAXO4, SBNO2, SCNN1D, SDC1, SDC4, SDSL, SEC14L1, SEC14L2, SEC14L3, SEL1L3, SEMA3E, SEMA4A, SERPINE1, SESN2, SESTD1, SETD5, SH2B3, SH2D3C, SH2D5, SH3BP2, SH3BP4, SH3KBP1, SHC1, SHC2,
SHFL, SHMT2, SIMC1, SIPA1L1, SLC16A14, SLC16A9, SLC1A4, SLC1A5, SLC25A48, SLC35D2, SLC35F6, SLC3A2, SLC43A1, SLC45A1, SLC48A1, SLC4A11, SLC6A17, SLC6A20, SLC6A9, SLC7A1, SLC7A11, SLC7A14, SLC7A5, SLC7A7, SLC7A8,
SLITRK4, SMIM38, SMIM44, SMURF1, SNAI2, SOST, SOWAHB, SOX13, SPATS2L, SPG11, SPTAN1, SRGAP1, SRGAP2, SRSF12, SRSF4, SSC4D, SSH3, STC2, STK10, STRIP1, STXBP6, SUN2, SUSD6, SYNE3, SYNGR3,
TACC2, TAGLN, TANC1, TAS2R20, TASOR2, TBC1D2, TCEA1, TEAD1, TEAD3, TENM2, TESK1, TGFB1, TGFBR3, TGIF1, TGM1, TGM2, THBS1, THBS3, THOC5, THY1, TINAGL1, TLCD2, TLE2, TMC6, TMEM130,
TMEM190, TMEM59L, TMEM63C, TNFAIP2, TNFRSF10B, TNFRSF14, TP53I11, TPCN1, TPM1, TRAF4, TRAK2, TRIB3, TRIM2, TRIP10, TRPM4, TSC22D2, TSPAN18, TTC17, TTLL6, TUBB2B, TUBE1, TUFT1, TVP23C-CDRT4, TXNRD1, TXNRD3,
UACA, UBR4, UCHL1, UCP2, UGGT2, UNC13A, USP11, USP25, USP36, USP9X, VANGL2, VASN, VAT1, VEGFA, VLDLR, VSIG2, WARS1, WDFY2, WDR11, WDR27, WDR41, WIPI1, WNK1, WNT4, WNT5B,
WSB1, WWC2, WWC3, XPO6, XPOT, XYLT2, YARS1, YBX3, ZC3H6, ZCCHC24, ZDHHC23, ZDHHC9, ZEB1, ZFAND3, ZFP36L1, ZFP90, ZGLP1, ZKSCAN1, ZNF133, ZNF217, ZNF266, ZNF385A, ZNF451, ZNF486, ZNF532,
ZNF621, ZSCAN18, ZSWIM4, ZUP1

Down-regulated or lower (804):
AAR2, ABCG2, ABHD3, ABTB3, ADAMTS1, ADARB1, ADGRA1, ADIPOR2, ADPRS, AGL, AHCYL2, ALDH3A2, ALDH9A1, ALX4, ALYREF, AMIGO2, ANAPC10, ANAPC11, ANGPT2, ANKRD13C, ANKRD37, ANKRD40, ANLN, ANP32A, ANXA11,
AP1S1, APEX1, APOO, ARF5, ARFIP2, ARHGAP19, ARID5B, ARL3, ARL8B, ARLN, ARMC1, ARMCX5-GPRASP2, ARMH3, ARRDC4, ARV1, ASDURF, ATL3, ATP1B3, ATP5F1C, ATP5F1E, ATP5MC3, ATP5PB, ATP5PO, ATP6V1C1, ATP6V1D,
ATP6V1G2, ATRAID, ATXN10, AVIL, B3GALT6, B4GALT5, BAHD1, BBS4, BCLAF1, BEX2, BIRC5, BLM, BLVRA, BMPR1A, BPNT1, BRCA1, BRK1, BUB1, BZW1, C11orf58, C1GALT1C1, CAB39L, CABLES1, CALM1, CALR,
CAND1, CASP8AP2, CBLN1, CBR3, CBX1, CCAR1, CCDC138, CCDC157, CCDC160, CCDC18, CCDC28B, CCDC85B, CCDC85C, CCDC89, CCDC97, CCNC, CCT2, CCT4, CD2BP2, CD320, CDC25A, CDC42EP4, CDC5L, CDC7, CDCA7L,
CDKN2C, CDT1, CENPF, CENPH, CENPI, CENPU, CEP15, CETN2, CFDP1, CFL2, CHCHD2, CHEK1, CHKA, CHLSN, CHMP1A, CIP2A, CISD1, CITED2, CLIC1, CLN6, CLPB, CLTA, CLYBL, COA3, COA6,
COG4, COL11A1, COMMD3, COMMD8, COPS3, COPS4, COQ2, COQ3, COX16, COX6C, COX7A2, COX7B, COXFA4, CPNE3, CPSF2, CPSF6, CPSF7, CRABP2, CRLS1, CROT, CRPPA, CSE1L, CSTF3, CUEDC1, CUL2,
CUL4B, CWF19L1, CXXC5, CYB561, CYB5B, CYB5D2, CYCS, DBI, DCAF6, DCPH1, DDI2, DDX1, DDX39A, DDX3X, DDX46, DDX5, DDX6, DEGS1, DEK, DENR, DEPDC1B, DERL1, DGAT2, DHCR24, DHFR,
DHX15, DHX57, DHX9, DIAPH1, DIXDC1, DLGAP5, DLX1, DLX3, DLX4, DNA2, DNAJC2, DNAJC9, DNMT3B, DNTTIP2, DPEP2, DPM3, DUSP2, DUT, DYNC2LI1, E2F8, EAPP, EBPL, ECD, ECHDC1, EDRF1,
EFR3A, EGFL7, EGLN1, EGR1, EID2, EIF3J, EIF4B, EIF4EBP2, ELAC2, ELAPOR2, ELOVL4, ELOVL6, EMC2, EMC3, ENPP2, ENSA, ESD, ETDC, ETFA, EXOSC2, EXOSC5, EXOSC9, FAABTP, FADD, FADS2,
FAM114A2, FAM133B, FAM13B, FAM217B, FASTKD1, FASTKD5, FDPS, FEN1, FGFBP3, FKBP3, FOS, FOXRED1, FRAT2, FUBP1, FUS, FXR1, FZD9, G3BP1, G3BP2, GABRA2, GALK2, GALNT11, GATD3, GBP7, GCHFR,
GDF11, GDI2, GEN1, GFY, GGA2, GGCT, GINS1, GJD3, GKN1, GLMN, GLO1, GLUL, GMNN, GMPR2, GNAI3, GNPDA2, GNPNAT1, GOLM1, GOLPH3, GPAM, GPATCH11, GPATCH3, GPER1, GTF2B, GTF2H5,
GUCY1B1, H1-2, H2AC19, H2AJ, H2AZ1, H2AZ2, H3C7, HACD1, HACD2, HACL2, HAT1, HAUS1, HCFC1R1, HDAC3, HDAC8, HDGF, HDHD5, HELLS, HELZ, HEXIM1, HGH1, HIKESHI, HMGA2, HMGCR, HMGN2,
HMGN3, HMOX2, HNRNPA2B1, HNRNPC, HNRNPCL4, HNRNPH2, HNRNPK, HNRNPM, HNRNPR, HOXA10, HOXA7, HOXB5, HPD, HPRT1, HS1BP3, HSBP1, HSD17B4, HSDL2, HSPA14, HSPB2, HSPE1, HTATSF1, HUS1, IARS2, ID1,
IDH1, IDH3B, IDI1, IFIT1, IFT25, IFT74, IFT88, ILKAP, INSIG1, INTS8, IP6K1, IQCE, IQGAP2, IRS1, ISCA1, ISG15, JAGN1, JPT2, KBTBD6, KCTD10, KHDC1L, KHDRBS1, KHSRP, KIF11, KLB,
KPNB1, LAMTOR5, LAPTM4B, LARP7, LARS2, LAYN, LDAH, LDHA, LDHD, LDLR, LIN28A, LIN28B, LMNB1, LONRF3, LPCAT1, LPIN1, LRATD2, LRIG3, LRRC47, LRWD1, LSM3, LSM6, LYRM2, LZIC, MAGT1,
MAP2K5, MAPRE1, MASTL, MATR3, MAZ, MBD3L2, MCM3, MCM4, MCM5, MCM6, MCM7, MCMBP, MCMDC2, MCRIP2, MCRS1, MCTS1, MDFIC, MDGA1, MECOM, MED20, MED31, MED6, MEIS2, MEMO1, METAP2,
METRN, MFAP3, MICOS10, MIOS, MMAB, MMACHC, MMRN1, MMUT, MND1, MOCS3, MPDU1, MPHOSPH8, MPP2, MRE11, MRFAP1, MRPL11, MRPL15, MRPL20, MRPL30, MRPL35, MRPL47, MRPL50, MRPL51, MRPL58, MRPS24,
MRPS27, MRPS31, MRPS6, MRRF, MSH2, MSH6, MSRB1, MSX2, MTDH, MTRF1, MUSK, MXRA7, MYLK3, NABP2, NAE1, NANP, NAP1L4, NASP, NAT14, NCAPH, NCAPH2, NCDN, NCOA4, NCOA5, NDC1,
NDUFA12, NDUFA2, NDUFA6, NDUFAB1, NDUFB1, NDUFB10, NDUFB3, NDUFB4, NDUFB6, NDUFS3, NDUFV2, NEDD8, NELFCD, NES, NIF3L1, NKRF, NOL11, NONO, NOP14, NOP58, NPPC, NPTN, NR2F1, NRIP1, NSMCE2,
NT5C, NT5C2, NTHL1, NUP37, NUP85, NYNRIN, OAT, OAZ1, OAZ2, OIP5, OR2A25, OSGEP, PABPN1, PANK2, PAPOLA, PAQR8, PARPBP, PBDC1, PCBP1, PCDHA12, PCMT1, PCYT1A, PDCD10, PDCD2, PDCD6,
PDHB, PDK3, PDSS1, PDSS2, PDXP, PEG10, PFN2, PGAM4, PGP, PGRMC1, PHOSPHO2, PIERCE2, PIK3R3, PLA2G3, PLPPR4, PM20D2, PMPCB, PNRC1, POGLUT3, POLE2, POLE3, POLR1B, POLR2D, POLR3K, POMP,
PPA1, PPA2, PPIA, PPIB, PPIF, PPIL3, PPP1CC, PPP1R8, PPP2R1B, PPP2R3C, PPP6C, PPP6R3, PRB4, PRIM2, PRKAR2A, PROC, PRPF3, PRPF4, PRR11, PRTG, PSMA1, PSMA2, PSMA4, PSMB1, PSMB3,
PSMC2, PSMC6, PSMD12, PSMD13, PSMD14, PSMD7, PSPC1, PTBP2, PTMA, PTPRA, PTRH2, PUDP, PWWP2A, RAB13, RAB26, RAB31, RAB33B, RAB5IF, RABL3, RANBP1, RBBP4, RBL1, RBM12, RBM34, RBM4,
RBMX, RBMXL1, RDH11, RDH14, RECQL, RELCH, REXO4, RFC2, RFC5, RFPL2, RIDA, RIOK2, RMDN3, RMP24, RNASEH2C, RNF138, RNF145, RPA3, RPAP2, RPL26L1, RPL7L1, RPP14, RPS19BP1, RPUSD1, RRM1,
RSBN1L, RSPH4A, RTCB, RTN4R, S100A13, SAAL1, SAMD11, SAR1B, SARNP, SBF2, SCD, SCNN1A, SCUBE1, SEC22B, SEPHS2, SEPTIN2, SF3B3, SFPQ, SGCE, SGO1, SH3D19, SHLD2, SHLD3, SIVA1, SKIDA1,
SLC19A1, SLC25A12, SLC25A13, SLC25A15, SLC25A4, SLC25A44, SLC25A5, SLC34A2, SLC35A4, SLC38A9, SLC39A1, SLC5A3, SLPI, SMAD6, SMARCA5, SMARCE1, SMIM10L1, SMIM30, SNAP29, SNCA, SNRNP25, SNRPB, SNRPB2, SNRPD2, SNRPD3,
SNRPE, SNRPG, SNX2, SNX6, SOAT2, SORBS2, SPAG5, SPAG6, SPATA17, SPATA2L, SPCS1, SPCS2, SPDL1, SPOP, SPRTN, SRP9, SRRT, SRSF1, SRSF2, SRSF3, SRSF6, SSB, SSR2, SSU72L6, STAM,
STARD7, STMN1, STMN3, STRN, STXBP4, SUB1, SUCLA2, SUOX, SURF4, SUV39H2, TADA3, TAF9B, TBC1D22A, TBCA, TBCK, TCAIM, TCF19, TCTA, TDP2, TEDC2, TEFM, TEN1, TEX261, TFAM, TFRC,
THOC7, TIMCC, TIMELESS, TIMM17A, TIMM23, TIMM8B, TIPIN, TLE4, TLL1, TM4SF18, TM9SF1, TMA7, TMCO1, TMED2, TMEM107, TMEM109, TMEM119, TMEM135, TMEM18, TMEM237, TMEM256, TMEM59, TMEM70, TMSB4X, TNPO1,
TOMM22, TOMM6, TOMM70, TOPBP1, TOR3A, TP53I3, TPGS1, TRIAP1, TRIM23, TRIM27, TRIM49, TRIM49D2, TRIM69, TRIM71, TRIR, TRMT112, TRPS1, TRUB2, TSEN34, TSLIG3B, TSR2, TXN2, TXNDC17, TXNL4B, TYW1,
UBAP1, UBE2L3, UBE2N, UBFD1, UBR3, UBTD2, UBTF, UNC119B, UNG, UPF2, UQCRC2, UQCRFS1, USP1, USP33, UTP14A, UTP3, UXT, VAPB, VCF1, VDAC2, VDAC3, VGF, VIM, VWA1, WBP11,
WFIKKN1, WTAP, XRCC2, XRCC3, XRCC5, XRCC6, XRN2, YEATS4, YOD1, YTHDF2, YWHAQ, ZBTB40, ZBTB46, ZCCHC17, ZCCHC3, ZCRB1, ZDHHC6, ZFP36L2, ZHX1, ZNF148, ZNF207, ZNF45, ZNF480, ZNF521, ZNF586,
ZNF638, ZNF672, ZNF771, ZNF860
